Organism: Homo sapiens
Source: Harmonizome dataset Tahoe Therapeutics Tahoe 100M Perturbation Atlas
Set type: drug perturbation
Association: gene-drug perturbation associations by differential expression of gene following drug perturbation
Measurement: gene expression by RNA-seq

Increased expression (100):
- LOC112694756 (uncharaterized LOC112694756)
- PLOD2 (procollagen-lysine,2-oxoglutarate 5-dioxygenase 2)
- MYH9 (myosin heavy chain 9)
- HMGA2 (high mobility group AT-hook 2)
- POTEF (POTE ankyrin domain family member F)
- IGFBP3 (insulin like growth factor binding protein 3)
- SPOCK1 (SPARC (osteonectin), cwcv and kazal like domains proteoglycan 1)
- LRRFIP1 (LRR binding FLII interacting protein 1)
- ASAP1 (ArfGAP with SH3 domain, ankyrin repeat and PH domain 1)
- ANGPTL4 (angiopoietin like 4)
- FNDC3B (fibronectin type III domain containing 3B)
- PRR16 (proline rich 16)
- ITGB1 (integrin subunit beta 1)
- RPL4 (ribosomal protein L4)
- RAI14 (retinoic acid induced 14)
- MAP3K20 (mitogen-activated protein kinase kinase kinase 20)
- EGFR (epidermal growth factor receptor)
- PTMA (prothymosin alpha)
- COL5A1 (collagen type V alpha 1 chain)
- SLC38A2 (solute carrier family 38 member 2)
- AHNAK (AHNAK nucleoprotein)
- PKM (pyruvate kinase M1/2)
- LPP (LIM domain containing preferred translocation partner in lipoma)
- FMN1 (formin 1)
- CAPRIN2 (caprin family member 2)
- DDX60 (DExD/H-box helicase 60)
- PODXL (podocalyxin like)
- MTHFD1L (methylenetetrahydrofolate dehydrogenase (NADP+ dependent) 1 like)
- PRSS23 (serine protease 23)
- JPT2 (Jupiter microtubule associated homolog 2)
- SERPINE2 (serpin family E member 2)
- SREK1 (splicing regulatory glutamic acid and lysine rich protein 1)
- IGF2 (insulin like growth factor 2)
- DLGAP4 (DLG associated protein 4)
- PTBP1 (polypyrimidine tract binding protein 1)
- PMAIP1 (phorbol-12-myristate-13-acetate-induced protein 1)
- ZBTB20 (zinc finger and BTB domain containing 20)
- SVIL (supervillin)
- PRKCA (protein kinase C alpha)
- TANC2 (tetratricopeptide repeat, ankyrin repeat and coiled-coil containing 2)
- HSP90AB1 (heat shock protein 90 alpha family class B member 1)
- KCNMA1 (potassium calcium-activated channel subfamily M alpha 1)
- SEMA3C (semaphorin 3C)
- IL1RAP (interleukin 1 receptor accessory protein)
- MBNL1 (muscleblind like splicing regulator 1)
- DST (dystonin)
- HNRNPU (heterogeneous nuclear ribonucleoprotein U)
- NPAS2 (neuronal PAS domain protein 2)
- GIGYF2 (GRB10 interacting GYF protein 2)
- PCED1B (PC-esterase domain containing 1B)
- CCNK (cyclin K)
- ZC3HAV1 (zinc finger CCCH-type containing, antiviral 1)
- HLA-A (major histocompatibility complex, class I, A)
- SLCO4A1 (solute carrier organic anion transporter family member 4A1)
- NRG1 (neuregulin 1)
- GADD45B (growth arrest and DNA damage inducible beta)
- MMP12 (matrix metallopeptidase 12)
- SERPINE1 (serpin family E member 1)
- GGT7 (gamma-glutamyltransferase 7)
- IPO11 (importin 11)
- RAI1 (retinoic acid induced 1)
- ARHGAP32 (Rho GTPase activating protein 32)
- HERC4 (HECT and RLD domain containing E3 ubiquitin protein ligase 4)
- BICD1 (BICD cargo adaptor 1)
- ETV6 (ETS variant transcription factor 6)
- FNDC3A (fibronectin type III domain containing 3A)
- RNF213 (ring finger protein 213)
- BMPR2 (bone morphogenetic protein receptor type 2)
- THBS1 (thrombospondin 1)
- ECE1 (endothelin converting enzyme 1)
- SCD (stearoyl-CoA desaturase)
- KDM6A (lysine demethylase 6A)
- PYGL (glycogen phosphorylase L)
- LRRC49 (leucine rich repeat containing 49)
- DDX5 (DEAD-box helicase 5)
- PLPP6 (phospholipid phosphatase 6)
- GULP1 (GULP PTB domain containing engulfment adaptor 1)
- SESN2 (sestrin 2)
- VIM (vimentin)
- CYTH1 (cytohesin 1)
- TRAM2 (translocation associated membrane protein 2)
- NR3C1 (nuclear receptor subfamily 3 group C member 1)
- RPS6KC1 (ribosomal protein S6 kinase C1)
- MAML2 (mastermind like transcriptional coactivator 2)
- ANXA2 (annexin A2)
- RBMS1 (RNA binding motif single stranded interacting protein 1)
- SLC25A37 (solute carrier family 25 member 37)
- FARS2 (phenylalanyl-tRNA synthetase 2, mitochondrial)
- KPNA1 (karyopherin subunit alpha 1)
- AKAP12 (A-kinase anchoring protein 12)
- PMEPA1 (prostate transmembrane protein, androgen induced 1)
- CTSC (cathepsin C)
- MSH3 (mutS homolog 3)
- SH3KBP1 (SH3 domain containing kinase binding protein 1)
- IMMT (inner membrane mitochondrial protein)
- KLHL29 (kelch like family member 29)
- TCF12 (transcription factor 12)
- WFDC10B (WAP four-disulfide core domain 10B)
- AEBP2 (AE binding protein 2)
- UTP6 (UTP6 small subunit processome component)

Decreased expression (100):
- GAPDH (glyceraldehyde-3-phosphate dehydrogenase)
- SMYD3 (SET and MYND domain containing 3)
- GOLGA4 (golgin A4)
- RBM39 (RNA binding motif protein 39)
- HSP90AA1 (heat shock protein 90 alpha family class A member 1)
- ANKRD28 (ankyrin repeat domain 28)
- TAF1D (TATA-box binding protein associated factor, RNA polymerase I subunit D)
- TXNRD1 (thioredoxin reductase 1)
- ZNF292 (zinc finger protein 292)
- HSP90B1 (heat shock protein 90 beta family member 1)
- DSCAM (DS cell adhesion molecule)
- SNX14 (sorting nexin 14)
- NUP58 (nucleoporin 58)
- HNRNPA2B1 (heterogeneous nuclear ribonucleoprotein A2/B1)
- FMNL2 (formin like 2)
- TAS2R14 (taste 2 receptor member 14)
- NIPBL (NIPBL cohesin loading factor)
- STAT1 (signal transducer and activator of transcription 1)
- DYNC1H1 (dynein cytoplasmic 1 heavy chain 1)
- YAP1 (Yes1 associated transcriptional regulator)
- RAB1A (RAB1A, member RAS oncogene family)
- BIRC2 (baculoviral IAP repeat containing 2)
- SMAD3 (SMAD family member 3)
- ERBIN (erbb2 interacting protein)
- TBC1D5 (TBC1 domain family member 5)
- POLR2A (RNA polymerase II subunit A)
- PDE4D (phosphodiesterase 4D)
- NFE2L2 (NFE2 like bZIP transcription factor 2)
- ANKRD12 (ankyrin repeat domain 12)
- SETX (senataxin)
- GNAS (GNAS complex locus)
- PPFIA1 (PPFI scaffold protein A1)
- COPB1 (coat protein complex I subunit beta 1)
- RPLP1 (ribosomal protein lateral stalk subunit P1)
- RRBP1 (ribosome binding protein 1)
- GOLGB1 (golgin B1)
- PABPC1 (poly(A) binding protein cytoplasmic 1)
- CENPF (centromere protein F)
- ANKIB1 (ankyrin repeat and IBR domain containing 1)
- CKAP5 (cytoskeleton associated protein 5)
- NOP58 (NOP58 ribonucleoprotein)
- CEP170 (centrosomal protein 170)
- IARS1 (isoleucyl-tRNA synthetase 1)
- PJA2 (praja ring finger ubiquitin ligase 2)
- REV3L (REV3 like, DNA directed polymerase zeta catalytic subunit)
- UBAC2 (UBA domain containing 2)
- NUCKS1 (nuclear casein kinase and cyclin dependent kinase substrate 1)
- AP2B1 (adaptor related protein complex 2 subunit beta 1)
- RPL23 (ribosomal protein L23)
- GBE1 (1,4-alpha-glucan branching enzyme 1)
- BBX (BBX high mobility group box domain containing)
- APLP2 (amyloid beta precursor like protein 2)
- MATR3 (matrin 3)
- SLC4A7 (solute carrier family 4 member 7)
- MIS18BP1 (MIS18 binding protein 1)
- PNISR (PNN interacting serine and arginine rich protein)
- KANSL1 (KAT8 regulatory NSL complex subunit 1)
- DEK (DEK proto-oncogene)
- RB1CC1 (RB1 inducible coiled-coil 1)
- MT2A (metallothionein 2A)
- TMEM123 (transmembrane protein 123)
- HNRNPC (heterogeneous nuclear ribonucleoprotein C)
- NAMPT (nicotinamide phosphoribosyltransferase)
- AK1 (adenylate kinase 1)
- RPL30 (ribosomal protein L30)
- TTC3 (tetratricopeptide repeat domain 3)
- MRE11 (MRE11 double strand break repair nuclease)
- MBNL2 (muscleblind like splicing regulator 2)
- TRPC4AP (transient receptor potential cation channel subfamily C member 4 associated protein)
- MACF1 (microtubule actin crosslinking factor 1)
- NFAT5 (nuclear factor of activated T cells 5)
- CBFA2T2 (CBFA2/RUNX1 partner transcriptional co-repressor 2)
- AKT3 (AKT serine/threonine kinase 3)
- SMC4 (structural maintenance of chromosomes 4)
- BOD1L1 (biorientation of chromosomes in cell division 1 like 1)
- NUP98 (nucleoporin 98 and 96 precursor)
- TJP2 (tight junction protein 2)
- RPS2 (ribosomal protein S2)
- KMT2A (lysine methyltransferase 2A)
- SP3 (Sp3 transcription factor)
- TCERG1 (transcription elongation regulator 1)
- TM9SF2 (transmembrane 9 superfamily member 2)
- CRIM1 (cysteine rich transmembrane BMP regulator 1)
- TTC28 (tetratricopeptide repeat domain 28)
- DIDO1 (death inducer-obliterator 1)
- ITCH (itchy E3 ubiquitin protein ligase)
- ATM (ATM serine/threonine kinase)
- CHD1 (chromodomain helicase DNA binding protein 1)
- ANLN (anillin, actin binding protein)
- SON (SON DNA and RNA binding protein)
- TAX1BP1 (Tax1 binding protein 1)
- CLINT1 (clathrin interactor 1)
- YBX3 (Y-box binding protein 3)
- NGLY1 (N-glycanase 1)
- MORF4L2 (mortality factor 4 like 2)
- RPL9 (ribosomal protein L9)
- LUC7L3 (LUC7 like 3 pre-mRNA splicing factor)
- APOLD1 (apolipoprotein L domain containing 1)
- AKAP9 (A-kinase anchoring protein 9)
- XRN2 (5'-3' exoribonuclease 2)

Set: Vortioxetine_SW 1271
Vortioxetine perturbation in SW 1271 cell line (Tahoe Therapeutics)
